Gene set: IL9R
Species: Homo sapiens
Database: Harmonizome dataset LINCS L1000 CMAP CRISPR Knockout Consensus Signatures
Description: interleukin 9 receptor. The protein encoded by this gene is a cytokine receptor that specifically mediates the biological effects of interleukin 9 (IL9). The functional IL9 receptor complex requires this protein as well as the interleukin 2 receptor, gamma (IL2RG), a common gamma subunit shared by the receptors of many different cytokines. The ligand binding of this receptor leads to the activation of various JAK kinases and STAT proteins, which connect to different biologic responses. This gene is located at the pseudoautosomal regions of X and Y chromosomes. Genetic studies suggested an association of this gene with the development of asthma. Multiple pseudogenes on chromosome 9, 10, 16, and 18 have been described. Alternatively spliced transcript variants have been found for this gene. [provided by RefSeq, Jul 2008] (NCBI Entrez Gene Database, 3581)
Link: https://ncbi.nlm.nih.gov/gene/3581
Set type: gene perturbation
Association: gene-gene associations by differential expression of gene A following perturbation of gene B
Measurement: gene expression by L1000 assay

Increased expression (249):
SNAP25, CXCL8, XIC, GPRC5A, FN1, GPNMB, TFPI2, IL1B, ATP6V1D, TIMM22, SYT1, CD9, RND3, COG7, KYNU, CDKN1A, UCHL1, SMC1A, PERP, RGS4, GADD45A, ATF3, ISG20, TNFAIP3, MAL,
ADAMTS1, PPP1R15A, PLK2, YPEL5, PEG10, GALNT14, TGFA, CNOT4, NEU1, SIK1, WIF1, ANXA1, SPRR3, KRT7, FLRT3, INA, OAS2, VSNL1, AKR1C2, TRIM22, MX1, ROBO1, SLC2A3, MAP1LC3B, IFIT1,
HSPA1A, PTP4A1, ZMAT3, CHGB, HTRA1, PTRH2, SGK1, STC1, MYOF, YRDC, CDH6, LARP6, EMX2, KRT13, IL1RN, UBE2L6, NAMPT, GNAS, TIGAR, NEFH, SSBP2, ZIC1, RTCA, DHRS9, POPDC3,
SGCE, PRSS23, PMAIP1, C3, RNF128, CD59, PLAUR, ATP6V1F, PHLDA2, IFI44L, HSPH1, SLPI, IFI27, LXN, SLC38A1, TM4SF1, BTF3P11, TIPARP, SV2B, PRRG1, SSX1, SCPEP1, H2BC5, SERPINB2, TSPAN1,
ISG15, GULP1, DEFB1, HMOX1, H2BC12, COPS7A, ANXA2P2, SYNGR3, WFDC2, PEG3, TNFRSF10B, MSMB, ZBED2, ABCG2, IGLL1, CES1, DEPTOR, EYA2, L1CAM, CRYAB, FHL2, EHD3, WDR7, SERPINB8, RAB6B,
BCAS1, TAGLN3, CD74, ADAM10, SLC35A3, MRPL18, KLF6, ENC1, NRXN3, H2AC6, IER5, AP1S2, NUDT9, STEAP1, SC5D, STAT1, KRT19, PTK2B, ALDH3B1, TACSTD2, AKR1B1, GLIPR1, AUTS2, SLC14A1, RIPK2,
NECAP1, DNAJC6, BHLHE41, FAS, NME5, DCBLD2, GAD1, CYP24A1, MINDY3, BPIFA1, FERRY3, CXADR, IKBKE, CORO1C, NR4A2, PRKAR2B, CCK, NPTN, MYO5A, CSTA, ZNF365, MAGEA12, CADM1, CHEK2, MUC16,
RELB, NMD3, PFKP, NAV3, GRN, AHR, FOSL2, GPX1, STMN2, INHBA, SAT1, KRT6A, MEG3, OAS1, NPEPL1, ARMCX1, SLC12A5, CYP4B1, ATP5MJ, DNAJC2, DDIT3, TRPS1, MAGEA3, DHRS2, TRIM29,
OAT, FDX1, SCGB1A1, MIR22HG, NSG2, BAMBI, CROT, CLCA4, COG5, UPK1B, PFN2, MICAL2, MAFF, CYP1B1, SNCA, PHACTR1, DDX21, PROM1, CTPS1, TWF1, SLC25A14, F2RL1, SLC29A3, IFIT3, DGKI,
ZNF331, TXNDC9, GSDME, FRY, INPP4B, RARRES1, IFI6, MCL1, MFSD1, GHITM, CTSS, BTG2, DNAJB4, SVIL, AK5, LAT2, CYP1A1, LITAF, MVP, PRNP, NRCAM, ATP5F1C, COLGALT2, RRAS

Decreased expression (250):
RPS4Y1 KDM5D EIF1AY CXCL14 DNAJA3 RAPSN LSM5 FABP4 STXBP2 CLC IMPA2 GATM DDX3Y FSTL1 TMSB15A RNASE1 DCHS1 METRN GALNT6 SLC37A4 NSMF IGFBP2 H1-0 SERPINB5 SAMSN1
CALML5 SERPINE2 LGALS13 S100A12 EPHB2 KIF20A MARCKSL1 SERPINB9 LAPTM4B OLFM4 COL3A1 VCAM1 MMP1 PIK3C2B PRG2 PRDX2 PLK1 AEBP1 FRZB RXRA S100P RRBP1 AURKB C1R TMEM204
AKAP8 EEF1A2 IGFBP4 JCHAIN MCOLN1 TFF3 BIRC5 ZDHHC6 NFATC3 ACSL5 MGRN1 GBP1 HOPX SCGB1D2 HPGD IKZF1 POLG2 MCM2 INSIG1 NSD2 HNRNPA3 FASN PMP22 GUSB TGFB1
BGN USP9Y ASF1B KHK PXMP2 PDIA3 MYBL2 ITGA6 UBE2E3 AKR7A2 LCP1 NQO2 CENPB COL4A3 PBX1 CTSH ARID4A ARG1 SPC25 TECR FOXM1 FANCG FUBP1 COQ8A ZBTB18
GALNT10 NES FUS NDC80 KIF18B GLG1 LMNB1 EPHX1 AKR7A3 SRGN SDC1 OIP5 CPB1 PRKDC CPA3 GSTT1 PCSK6 TIA1 FABP1 NTRK2 PKN1 CCNF XAB2 LYZ CD99
SLC3A1 MSX1 CXCL12 NHERF1 ALDOB LIG1 JUND RUFY3 SUB1 KRT1 ITPR3 NKG7 SOX9 FCGR3B MFAP2 FNBP1 JADE2 GANAB FADS1 SRC SCD SPON2 ARID1A NUCKS1 HADHA
HDAC1 EPHX2 SLC39A14 CPS1 AGT TAGLN ACTN4 ALDH1A2 ACADVL CBR4 TXLNA TBL1X IPO9 P4HB DHCR7 AP2A2 POLE2 TMEM176B ADGRF5 SKP2 PTGDR GTF2H4 NELFB SNRPA DCAF15
GPAA1 DCXR PRKCSH HELLS TSPAN4 MEX3D PPA2 PFAS B3GNT1 HBB CNNM3 MCM5 FBLN2 MSL2 RAD23B TARDBP YWHAE NID1 LBR PTCH1 ELANE DMTF1 AQP1 ANP32E BCL11B
DNASE1L3 ACAD8 RESF1 CYTIP MTMR11 HOXC6 RARRES2 KRT2 PAXIP1 CTNNBIP1 MLEC APOB APOM SLC6A8 FBXO5 EXOSC10 ICMT UNG ENG TENT4A CST7 PNPLA6 SF3A2 SIRT3 COL18A1
IER2 MMP2 SLAMF7 C2CD5 HEPH PPP2R5C CBX3 SLC29A1 CTSG VKORC1 SPAG5 SELENBP1 SLC2A4RG CDH11 SELENOP PTP4A2 GGCT ZW10 THOC6 PTK7 TFPI BST2 GAL TRMT5 DLGAP5
